CRCGN014_HEPG2_24H:L13
Homo sapiens, Harmonizome dataset Carcinogenome Chemical Perturbation Carcinogenicity Signatures

3,8-dimethyl-3h-imidazo[4,5-f]quinoxalin-2-ylamine 19.7 um perturbation at 24 h in HEPG2 (Carcinogenome)

Set type: small molecule perturbation
Association: gene-small molecule perturbation associations by differential expression of gene following small molecule perturbation
Measurement: gene expression by L1000 assay

Increased expression (247):
CSK, MAP7, BPHL, MLLT11, KLHL21, CHN1, MCOLN1, SH3BP5, PIH1D1, DYNLT3, RPL39L, CRTAP, CCL2, LPAR2, ADRB2, MOK, DFFB, HLA-DMA, AXIN1, CHRND, MAMLD1, CNPY3, HLA-DRA, HERC6, SQOR,
EAPP, GPATCH8, CXCL2, PLP2, CHMP6, FCHO1, MYBPH, SATB1, INPP4B, SYNGR3, TIAM1, PHKA1, OXCT1, PPM1F, C1QTNF3, MAGEC1, CHODL, CDC45, E2F2, NR3C1, HOXA10, VPS28, PRAF2, RAB11FIP2, ST3GAL5,
MEF2C, SNAP25, PHKG2, CCNA1, H2BC21, P4HTM, FZD7, IL11RA, MYH3, NFATC4, MYH8, HEBP1, RRAGA, IKBKE, TGFB3, LCN2, TRIM13, COL9A2, BHLHE41, PTH2R, ITGAX, IKZF1, PPARG, KLHL22, LRRC8E,
COL9A1, PRUNE1, CTSK, CASQ2, LRRC15, ZCWPW1, XPNPEP1, SRPX, CBR3, DENND1C, LSR, SPINT4, SLCO1B3, LRRK1, DNM1, SP140, TRHR, JADE2, GAS1, NNT, KERA, HLA-DPA1, PTGS2, SCN2A, CEBPZ,
TRAF3IP3, SPON1, EPHB2, TEP1, CCR8, LHX1, OSMR, FAAP100, HOXA10-HOXA9, CUZD1, SNX7, PHKG1, IL5, OLFML2B, HLA-DRB1, IL13, ZAP70, PRKX, TRPM8, YTHDF1, SLC14A2, COL11A1, KEAP1, CATSPERG, KCNAB3,
KCNJ6, KCNQ4, TIMM17B, CAVIN3, GATA2, STX1A, EMILIN1, CD180, THBS4, FRS3, IL16, GRHL2, OR1A1, MFAP4, POLR2K, CDKL2, COL14A1, DCP2, GUCY1A1, RAC2, FRZB, LIPT1, CCDC70, RFNG, PCOLCE,
USP36, IL24, RCVRN, CACNA1E, EDNRA, NEUROD2, SPINT1, SKAP1, SLC25A13, ADPRH, LGR4, DCHS2, EPYC, IFNA6, CHRNA1, KLHL11, CYTL1, GAGE1, EMC10, EPCAM, CDH18, MGAM2, BICRAL, FOXL1, CDH6,
UCN, IBSP, LIM2, SNTG2, DNAL4, FGF23, TNNC2, BTN2A2, SYNE2, HSPA1A, CCL11, CCDC92, SOX17, PRLH, PLEKHG5, ITGAL, INSL6, NCALD, GABRA1, NPBWR2, VCAM1, C1R, UXS1, RNF144A, FOXE3,
IFNA13, PDGFC, B3GNT4, PCMTD2, ACVR2B, RCN3, PAGE4, PDE11A, RAB40A, PRLR, MRLN, ART3, KCNQ3, OR2H1, KCTD7, TEF, SERPINI2, HLA-DQB2, GUCY1B1, ZNF506, MPIG6B, DIAPH1, RELB, DLGAP5, GRIA1,
GRIN2D, HOXC8, DIPK1A, CYP1A1, CCN4, GTF2IRD2B, SIPA1, INPP5F, CXCL12, STAP1, ANGPT4, OSGEPL1, NLGN3, NLRP4, FAM110B, DHX29, NMUR1, C1RL, KCNA2, PRSS58, TEC, ACAN

Decreased expression (118):
ZNF586, HERPUD1, TM9SF3, ZDHHC6, RPS5, ARID5B, RNPS1, GOLT1B, ADI1, CPSF4, TCFL5, OXA1L, FHL2, ARFIP2, PCCB, ACOT9, CDK4, COG2, PSMD10, GFUS, GTPBP8, TLR4, BLMH, TBC1D10C, BZW2,
HSD17B11, RNF167, APEX2, ST6GALNAC2, PGK1, ISOC1, ABCB6, CLTB, MORF4L2, KHDC4, CHEK1, CDC25B, LAP3, STUB1, SLC7A5, BCL7B, PECR, DSG2, ITGAE, HSD17B10, PCID2, MRPL48, CCDC86, CALM3, MCUR1,
FBXO7, TNFRSF21, MRPL11, PCNA, SLC35F2, ATP6V0C, PIK3R4, CRELD2, FOS, DFFA, EIF4G1, NGRN, MSRB1, RPS6KB2, COG4, PLS3, DUSP14, SNX11, RCE1, IPO13, NCK2, TOMM40, LYRM1, NCK1, CAB39,
LHPP, FIS1, PGAM4, ANAPC15, HCCS, SH2D4A, CCP110, KCNJ2, EIF4H, EIF2B5, TM9SF2, CLTC, HTD2, GPC1, KAT5, AKR1A1, PACSIN3, PSMF1, POLA1, CDK5RAP2, RPL18, RBMX, PDXDC1, GDE1, GIPC1,
TIMM9, PRRG1, PEG10, TWF2, MAPKAPK5, MECR, ABHD6, HMG20B, ZNF263, OGFOD1, GFPT1, AP3S1, RNMT, EGLN2, AKAP8, SFXN1, MRPS7, GFOD1
